# RPE

Organism: Homo sapiens
Source: Harmonizome dataset CM4AI KOLF21J CRISPRi Gene Perturbation Atlas
Set type: gene perturbation
Association: gene-gene perturbation associations by differential expression of gene A following perturbation of gene B
Measurement: gene expression by RNA-seq

ribulose-5-phosphate-3-epimerase.  (NCBI Entrez Gene Database, 6120)

Increased expression (231):
PPBP, ARSF, TRIM77, DEFB106B, TNS4, KHDC3L, CLEC5A, PRSS36, DPPA3, TMEM82, KCNRG, TAS2R1, ASPA, TXNDC8, ATG9B, SLC25A41, CXorf65, CCDC68, OR2AG1, UCP1, GRIA2, RPE65, SPDYE11, S100A9, RHOJ,
GALP, MS4A10, ASCL5, VWC2L, CHRDL2, OR4M2, KCNK15, ANGPTL6, CYP4B1, BTBD16, RNASE6, TBATA, PTK6, IL2RA, TAS2R19, UBE2NL, ABO, PRR29, EVPL, SPAG8, MSANTD1, SPMIP9, ROPN1L, AVPR1A, TRPC7,
SPEM1, TBC1D3B, OR6F1, ASB5, SPATA22, ABCA8, ARX, DERPC, CPLANE2, CIMIP4, C3orf85, SMIM32, REELD1, LY6L, MAJIN, NFILZ, ODAPH, TAFA3, CNTN6, ERLEC1, TBX21, TAS2R3, SIX6, UPK3B, GOT1L1,
NR1H4, ARFGAP2, SLC26A4, NPPB, LOC128125816, RS1, FOXD1, BARX2, CLDN22, CDK5R2, KLRF2, PDE1B, LRIT3, CLEC3B, EDAR, PRB4, SCN2B, LHB, EDN2, FBXO47, NPBWR1, CDH19, TCP11X2, FOXE3, COMP,
TIPE2, CER1, SST, ADAM2, RNASE11, LRTM2, GPR12, GRK1, CXCR4, QNG1, CYSLTR1, LCN9, TAS2R50, KLF1, CFAP47, CHIT1, KCNV1, FAIM2, PLA2G2C, KCNA7, OTP, PLA2G5, LRRC24, DMRTB1, PHACTR3,
ITGAL, RBBP8NL, ALDH3A1, DMRT1, GSTA1, PRSS38, GPR62, CTSW, NOBOX, CD27, CYP2D6, LEUTX, ITGA8, MRLN, PDCL2, GCM1, CD8A, DBX2, KRT17, SLC34A3, PSMA8, ACKR3, OR1B1, PRSS56, AGBL4,
DMTN, TBC1D28, ALOX15B, CHRM4, PSG11, FNDC8, GH1, CALML5, FAM25A, APOD, RNF39, WFDC10A, CARNS1, BTN3A3, ALS2CL, CREB5, CLDN23, IL15RA, TNK2, XK, CRB3, IFITM1, TINAGL1, CLN8, FAM161A,
ECHDC1, HEBP2, LOC114841035, NADK2, CDK4, CYP4Z1, NHERF2, MFAP5, MEF2C, IGFL3, ARSI, TRMT10A, HSPD1, SLC25A12, SMURF1, MSH6, RBBP4, RHBDL3, ARHGEF39, CISH, THSD1, P2RX7, KCTD4, SSX2IP, KPNA4,
ERBIN, SNX18, PFDN5, WDR62, VPS4A, SMAP1, RAB27A, ARAP3, ECM2, FANCF, CKB, GSDMB, TOB1, RPS4X, PLPPR5, ARF3, LPAR4, GANAB, NR3C1, MSL3, FAM163A, ACVR2B, MTLN, CD248, KCTD21,
NLRC3, CHPF2, RUNX3, SPINK8, ARHGAP24, TUBG1

Decreased expression (108):
- CPNE8-AS1 (CPNE8 antisense RNA 1)
- CEP295NL (CEP295 N-terminal like)
- C19orf67 (chromosome 19 open reading frame 67)
- RAPSN (receptor associated protein of the synapse)
- HPGD (15-hydroxyprostaglandin dehydrogenase)
- TDRD1 (tudor domain containing 1)
- SLC28A2 (solute carrier family 28 member 2)
- SHE (Src homology 2 domain containing E)
- OR6B1 (olfactory receptor family 6 subfamily B member 1)
- ASCL2 (achaete-scute family bHLH transcription factor 2)
- TMEM88 (transmembrane protein 88)
- HTR4 (5-hydroxytryptamine receptor 4)
- PTPN7 (protein tyrosine phosphatase non-receptor type 7)
- NDST2 (N-deacetylase and N-sulfotransferase 2)
- UCN (urocortin)
- LOX (lysyl oxidase)
- SPACA9 (sperm acrosome associated 9)
- GUCY1A1 (guanylate cyclase 1 soluble subunit alpha 1)
- ACSL5 (acyl-CoA synthetase long chain family member 5)
- ARMCX5-GPRASP2 (ARMCX5-GPRASP2 readthrough)
- HTR3E (5-hydroxytryptamine receptor 3E)
- ARHGAP15 (Rho GTPase activating protein 15)
- BLNK (B cell linker)
- THSD8 (thrombospondin type 1 domain containing 8)
- AKR1D1 (aldo-keto reductase family 1 member D1)
- GIGYF2 (GRB10 interacting GYF protein 2)
- ELAVL4 (ELAV like RNA binding protein 4)
- KLHL35 (kelch like family member 35)
- CARD9 (caspase recruitment domain family member 9)
- CHRNA9 (cholinergic receptor nicotinic alpha 9 subunit)
- DGCR6 (DiGeorge syndrome critical region gene 6)
- LMX1B (LIM homeobox transcription factor 1 beta)
- GPRC6A (G protein-coupled receptor class C group 6 member A)
- IL21R (interleukin 21 receptor)
- GOLGA6A (golgin A6 family member A)
- FOXN4 (forkhead box N4)
- THBD (thrombomodulin)
- RELN (reelin)
- ACSS1 (acyl-CoA synthetase short chain family member 1)
- CALML6 (calmodulin like 6)
- SPATA32 (spermatogenesis associated 32)
- EDRF1 (erythroid differentiation regulatory factor 1)
- PCDHA9 (protocadherin alpha 9)
- EIF2AK3 (eukaryotic translation initiation factor 2 alpha kinase 3)
- TRIP11 (thyroid hormone receptor interactor 11)
- RABL6 (RAB, member RAS oncogene family like 6)
- POGZ (pogo transposable element derived with ZNF domain)
- RAB15 (RAB15, member RAS oncogene family)
- TOP1MT (DNA topoisomerase I mitochondrial)
- TBL1XR1 (TBL1X/Y related 1)
- FGFR3 (fibroblast growth factor receptor 3)
- C1orf167 (chromosome 1 open reading frame 167)
- PDK3 (pyruvate dehydrogenase kinase 3)
- STAT6 (signal transducer and activator of transcription 6)
- RNF144A (ring finger protein 144A)
- GNS (glucosamine (N-acetyl)-6-sulfatase)
- RGL3 (ral guanine nucleotide dissociation stimulator like 3)
- ABL2 (ABL proto-oncogene 2, non-receptor tyrosine kinase)
- ZDHHC18 (zDHHC palmitoyltransferase 18)
- CNGA4 (cyclic nucleotide gated channel subunit alpha 4)
- RASA4B (RAS p21 protein activator 4B)
- PACSIN2 (protein kinase C and casein kinase substrate in neurons 2)
- GALK2 (galactokinase 2)
- OTUD3 (OTU deubiquitinase 3)
- FBXL2 (F-box and leucine rich repeat protein 2)
- PKIB (cAMP-dependent protein kinase inhibitor beta)
- BICDL2 (BICD family like cargo adaptor 2)
- ZSCAN1 (zinc finger and SCAN domain containing 1)
- STUM (stum, mechanosensory transduction mediator homolog)
- CFAP119 (cilia and flagella associated protein 119)
- SDR42E2 (short chain dehydrogenase/reductase family 42E, member 2)
- ZNF404 (zinc finger protein 404)
- DNAH1 (dynein axonemal heavy chain 1)
- H4C12 (H4 clustered histone 12)
- LCP1 (lymphocyte cytosolic protein 1)
- EFNA5 (ephrin A5)
- STAR (steroidogenic acute regulatory protein)
- SERTM1 (serine rich and transmembrane domain containing 1)
- SASH1 (SAM and SH3 domain containing 1)
- TSSK6 (testis specific serine kinase 6)
- C2orf81 (chromosome 2 open reading frame 81)
- CARMIL3 (capping protein regulator and myosin 1 linker 3)
- TEKTIP1 (tektin bundle interacting protein 1)
- AIM2 (absent in melanoma 2)
- MAP2K4 (mitogen-activated protein kinase kinase 4)
- SLC13A4 (solute carrier family 13 member 4)
- KCNK5 (potassium two pore domain channel subfamily K member 5)
- SLC7A7 (solute carrier family 7 member 7)
- CARD10 (caspase recruitment domain family member 10)
- DIPK1A (divergent protein kinase domain 1A)
- DNAH7 (dynein axonemal heavy chain 7)
- C2orf68 (chromosome 2 open reading frame 68)
- KLHDC10 (kelch domain containing 10)
- DNALI1 (dynein axonemal light intermediate chain 1)
- HAS2 (hyaluronan synthase 2)
- METTL24 (methyltransferase like 24)
- MAPK13 (mitogen-activated protein kinase 13)
- DNAJC11 (DnaJ heat shock protein family (Hsp40) member C11)
- SFT2D2 (SFT2 domain containing 2)
- ZNF730 (zinc finger protein 730)
- WDR76 (WD repeat domain 76)
- OSBPL11 (oxysterol binding protein like 11)
- VAV3 (vav guanine nucleotide exchange factor 3)
- OGN (osteoglycin)
- METRN (meteorin, glial cell differentiation regulator)
- MAP1S (microtubule associated protein 1S)
- CGGBP1 (CGG triplet repeat binding protein 1)
- THOC3 (THO complex subunit 3)
